Organism: Homo sapiens
Source: Enrichr library LINCS L1000 Chem Pert
Set type: genes differentially expressed after treatment with a drug or compound
Resource: https://clue.io/

Up-regulated or higher (46):
ADAM28, ADRA1A, ALDOA, APEH, ATP2A3, BEX4, CCND2, CDK6, CEP104, CLEC1B, CLN5, CRISP3, CRK, DLGAP2, DTNA, EDA2R, EID1, ERG28, HAVCR1, HSPG2, HSPH1, HUNK, HUS1, IGHM, IL16,
INHBE, ITGA2B, KCNK7, MELK, NAXD, PDE4DIP, PLEKHH3, PLXNA1, PNP, RAD50, REEP4, RGS5, RPL18, RPL39L, SSTR3, SYTL2, TAF1A, TSEN2, WASF3, WNT7A, WSB2

Down-regulated or lower (42):
- ACSL5 (acyl-CoA synthetase long chain family member 5)
- ADCY2 (adenylate cyclase 2)
- ADH5 (alcohol dehydrogenase 5 (class III), chi polypeptide)
- ADK (adenosine kinase)
- AKT1 (AKT serine/threonine kinase 1)
- AP3D1 (adaptor related protein complex 3 subunit delta 1)
- APBB2 (amyloid beta precursor protein binding family B member 2)
- APOC4 (apolipoprotein C4)
- ARHGAP25 (Rho GTPase activating protein 25)
- ASGR2 (asialoglycoprotein receptor 2)
- ASRGL1 (asparaginase and isoaspartyl peptidase 1)
- BCLAF1 (BCL2 associated transcription factor 1)
- BLCAP (BLCAP apoptosis inducing factor)
- C11orf71 (chromosome 11 open reading frame 71)
- CCDC59 (coiled-coil domain containing 59)
- CCL5 (C-C motif chemokine ligand 5)
- CDKN2D (cyclin dependent kinase inhibitor 2D)
- CEP72 (centrosomal protein 72)
- CHD7 (chromodomain helicase DNA binding protein 7)
- CHD8 (chromodomain helicase DNA binding protein 8)
- CHRNA4 (cholinergic receptor nicotinic alpha 4 subunit)
- CROCC (ciliary rootlet coiled-coil, rootletin)
- EHMT1 (euchromatic histone lysine methyltransferase 1)
- EIF3M (eukaryotic translation initiation factor 3 subunit M)
- ELOC (elongin C)
- EXTL1 (exostosin like glycosyltransferase 1)
- FGF5 (fibroblast growth factor 5)
- GFAP (glial fibrillary acidic protein)
- GORASP2 (golgi reassembly stacking protein 2)
- HLA-DOA (major histocompatibility complex, class II, DO alpha)
- IGFBP1 (insulin like growth factor binding protein 1)
- MNAT1 (MNAT1 component of CDK activating kinase)
- NUP133 (nucleoporin 133)
- PIGB (phosphatidylinositol glycan anchor biosynthesis class B)
- POP4 (POP4 ribonuclease P/MRP subunit)
- PRCP (prolylcarboxypeptidase)
- RRP8 (ribosomal RNA processing 8)
- SH3BP5 (SH3 domain binding protein 5)
- SLC5A6 (solute carrier family 5 member 6)
- ZNF10 (zinc finger protein 10)
- ZNF783 (zinc finger protein 783)
- ZNF79 (zinc finger protein 79)

Gene set: CPC013 ASC 24H-s1107-10.0
